Organism: Homo sapiens
Source: Enrichr library LINCS L1000 Chem Pert
Set type: genes differentially expressed after treatment with a drug or compound
Resource: https://clue.io/

Up-regulated or higher (28):
- APMAP (adipocyte plasma membrane associated protein)
- ATP2C1 (ATPase secretory pathway Ca2+ transporting 1)
- CDC14B (cell division cycle 14B)
- CSF2RA (colony stimulating factor 2 receptor subunit alpha)
- CXCR4 (C-X-C motif chemokine receptor 4)
- DICER1 (dicer 1, ribonuclease III)
- DNMT1 (DNA methyltransferase 1)
- DPF2 (double PHD fingers 2)
- ENPP1 (ectonucleotide pyrophosphatase/phosphodiesterase 1)
- H2BC8 (H2B clustered histone 8)
- HAVCR1 (hepatitis A virus cellular receptor 1)
- HLA-DRA (major histocompatibility complex, class II, DR alpha)
- HUNK (hormonally up-regulated Neu-associated kinase)
- HUS1 (HUS1 checkpoint clamp component)
- KCND3 (potassium voltage-gated channel subfamily D member 3)
- KDM4A (lysine demethylase 4A)
- KLHL9 (kelch like family member 9)
- MARS1 (methionyl-tRNA synthetase 1)
- NQO2 (N-ribosyldihydronicotinamide:quinone dehydrogenase 2)
- NRIP3 (nuclear receptor interacting protein 3)
- PPP1R14B (protein phosphatase 1 regulatory inhibitor subunit 14B)
- SFRP1 (secreted frizzled related protein 1)
- SPINK2 (serine peptidase inhibitor Kazal type 2)
- TAPBPL (TAP binding protein like)
- TBC1D1 (TBC1 domain family member 1)
- TM4SF1 (transmembrane 4 L six family member 1)
- TMEM230 (transmembrane protein 230)
- XK (X-linked Kx blood group antigen, Kell and VPS13A binding protein)

Down-regulated or lower (5):
- CAPZB (capping actin protein of muscle Z-line subunit beta)
- CENPM (centromere protein M)
- CCDC92 (coiled-coil domain containing 92)
- HCG4 (HLA complex group 4)
- GPATCH8 (G-patch domain containing 8)

Set: CPC020 HA1E 6H-tofranil-10.0
